Organism: Homo sapiens
Source: Harmonizome dataset Tahoe Therapeutics Tahoe 100M Perturbation Atlas
Set type: drug perturbation
Association: gene-drug perturbation associations by differential expression of gene following drug perturbation
Measurement: gene expression by RNA-seq

Increased expression (100):
- AKAP12 (A-kinase anchoring protein 12)
- ERRFI1 (ERBB receptor feedback inhibitor 1)
- RAD51B (RAD51 paralog B)
- TRIO (trio Rho guanine nucleotide exchange factor)
- HSP90AB1 (heat shock protein 90 alpha family class B member 1)
- EEF1A1 (eukaryotic translation elongation factor 1 alpha 1)
- GRAMD1B (GRAM domain containing 1B)
- EEF2 (eukaryotic translation elongation factor 2)
- TPM3 (tropomyosin 3)
- PRKDC (protein kinase, DNA-activated, catalytic subunit)
- THSD4 (thrombospondin type 1 domain containing 4)
- IMMP2L (inner mitochondrial membrane peptidase subunit 2)
- MACF1 (microtubule actin crosslinking factor 1)
- ITGB1 (integrin subunit beta 1)
- MYH9 (myosin heavy chain 9)
- TXNRD1 (thioredoxin reductase 1)
- ZCCHC7 (zinc finger CCHC-type containing 7)
- ANKRD36 (ankyrin repeat domain 36)
- EIF4B (eukaryotic translation initiation factor 4B)
- ERC1 (ELKS/RAB6-interacting/CAST family member 1)
- ANO6 (anoctamin 6)
- UBR4 (ubiquitin protein ligase E3 component n-recognin 4)
- SNRNP200 (small nuclear ribonucleoprotein U5 subunit 200)
- ZFAND3 (zinc finger AN1-type containing 3)
- ZNF638 (zinc finger protein 638)
- HIVEP2 (HIVEP zinc finger 2)
- EXOC4 (exocyst complex component 4)
- ATP11A (ATPase phospholipid transporting 11A)
- FAF1 (Fas associated factor 1)
- HNRNPU (heterogeneous nuclear ribonucleoprotein U)
- PPP6R3 (protein phosphatase 6 regulatory subunit 3)
- CRIM1 (cysteine rich transmembrane BMP regulator 1)
- PTK2 (protein tyrosine kinase 2)
- KPNA4 (karyopherin subunit alpha 4)
- RPS18 (ribosomal protein S18)
- DOCK5 (dedicator of cytokinesis 5)
- HSPA8 (heat shock protein family A (Hsp70) member 8)
- SMAD3 (SMAD family member 3)
- RERE (arginine-glutamic acid dipeptide repeats)
- BNIP3L (BCL2 interacting protein 3 like)
- KDM2A (lysine demethylase 2A)
- PTPN11 (protein tyrosine phosphatase non-receptor type 11)
- SAMD4A (sterile alpha motif domain containing 4A)
- CAMTA1 (calmodulin binding transcription activator 1)
- IGF2BP3 (insulin like growth factor 2 mRNA binding protein 3)
- AGAP1 (ArfGAP with GTPase domain, ankyrin repeat and PH domain 1)
- MARCHF4 (membrane associated ring-CH-type finger 4)
- EIF3A (eukaryotic translation initiation factor 3 subunit A)
- KRT18 (keratin 18)
- DENND1A (DENN domain containing 1A)
- NPM1 (nucleophosmin 1)
- UBR5 (ubiquitin protein ligase E3 component n-recognin 5)
- SFPQ (splicing factor proline and glutamine rich)
- PNN (pinin, desmosome associated protein)
- MDM2 (MDM2 proto-oncogene)
- SET (SET nuclear proto-oncogene)
- SMYD3 (SET and MYND domain containing 3)
- FXR1 (FMR1 autosomal homolog 1)
- BBX (BBX high mobility group box domain containing)
- PRPF8 (pre-mRNA processing factor 8)
- CEP192 (centrosomal protein 192)
- HNRNPC (heterogeneous nuclear ribonucleoprotein C)
- HNRNPA2B1 (heterogeneous nuclear ribonucleoprotein A2/B1)
- OGT (O-linked N-acetylglucosamine (GlcNAc) transferase)
- DCAF8 (DDB1 and CUL4 associated factor 8)
- SRRM2 (serine/arginine repetitive matrix 2)
- KCNMA1 (potassium calcium-activated channel subfamily M alpha 1)
- PLEC (plectin)
- CEP250 (centrosomal protein 250)
- GIGYF2 (GRB10 interacting GYF protein 2)
- HNRNPA1 (heterogeneous nuclear ribonucleoprotein A1)
- PDIA6 (protein disulfide isomerase family A member 6)
- PABPC1 (poly(A) binding protein cytoplasmic 1)
- ADAR (adenosine deaminase RNA specific)
- RPL3 (ribosomal protein L3)
- FMNL2 (formin like 2)
- UAP1 (UDP-N-acetylglucosamine pyrophosphorylase 1)
- SF3B1 (splicing factor 3b subunit 1)
- USP9X (ubiquitin specific peptidase 9 X-linked)
- OGA (O-GlcNAcase)
- WDR43 (WD repeat domain 43)
- ANKRD11 (ankyrin repeat domain 11)
- TLN1 (talin 1)
- LUC7L2 (LUC7 like 2, pre-mRNA splicing factor)
- CKAP5 (cytoskeleton associated protein 5)
- POLR2B (RNA polymerase II subunit B)
- JMJD1C (jumonji domain containing 1C)
- BIRC6 (baculoviral IAP repeat containing 6)
- CTTN (cortactin)
- SIPA1L1 (signal induced proliferation associated 1 like 1)
- PTPRN2 (protein tyrosine phosphatase receptor type N2)
- COPA (coat protein complex I subunit alpha)
- VMP1 (vacuole membrane protein 1)
- PPM1L (protein phosphatase, Mg2+/Mn2+ dependent 1L)
- SND1 (staphylococcal nuclease and tudor domain containing 1)
- MKI67 (marker of proliferation Ki-67)
- YAP1 (Yes1 associated transcriptional regulator)
- RHOA (ras homolog family member A)
- RBM33 (RNA binding motif protein 33)
- SHB (SH2 domain containing adaptor protein B)

Decreased expression (100):
GAPDH, TMSB10, HSPA5, VIM, PTMA, EGR1, RPS8, RPLP1, RPL35A, TPT1, FTL, RPS19, MT2A, RPL23, RPL12, RPL34, PFN1, TFPI2, RPS21, GNAS, RPS29, RPL19, RPS27, YBX3, ERO1A,
MYL12B, ACTG1, RPL8, RPLP0, RPS15, WSB1, RPL37, RPL32, RPL31, HLA-B, RPLP2, RPL36, S100A6, RPL38, SCD, TUBA1B, S100A10, RPL5, IFI6, YWHAB, MT1X, RPS25, TPI1, RPS6, RPS14,
RPS13, RPS24, RPS4X, RPL37A, HMGA1, MYL12A, RPS10, RPS27A, RPL27, LOC102724023, HSP90AA1, RPL9, RPL36A, PPDPF, PSMA7, GSTP1, RPS16, VDAC1, RPS3, RPL18, CALM1, MARCKS, TPM2, IER3, LDHB,
OSMR, TAX1BP1, ZFP36L1, SEC61G, S100A9, RPS23, CCT4, IGF2, ATP5F1E, RPL35, RPL27A, POTEF, H1-0, S100A11, EML4, RPS11, TM4SF1, MAP1LC3B, CHCHD2, AHCYL1, RPL17-C18orf32, ASTN2, ARPC5, WASF2, HSP90B1

Gene list: Finasteride_NCI-H23
Finasteride perturbation in NCI-H23 cell line (Tahoe Therapeutics)
